Rna-Seq Mda-Mb-231 Tet1 Knockout GSE100483 1
Homo sapiens, Enrichr library RNAseq Automatic GEO Signatures Human

Study: GSE100483
Set type: genes differentially expressed between conditions of a GEO RNA-seq study

Up-regulated or higher (250):
AADACP1, ABL2, ABRACL, AC004231.7, AC141586.5, ACOXL, ADAMTS7, ADGRF1, ADGRF5, ADM, AEN, AGTPBP1, AIF1L, AKAP12, AL589743.1, ANKRD1, ANO2, AOC2, AOC3, AOX1, APBA2, APBB1IP, ARAP2, ARHGAP29, ARHGDIB,
ARHGEF28, ARID3A, ARL4C, ASS1, ATP8B2, ATP9A, BASP1, BEST3, BEX2, BIRC3, BMAL2, BMPER, C11orf98, C1orf198, C6orf141, CACNB4, CASP4, CCN1, CD274, CD33, CDIN1, CDKL1, CEBPB, CGN, CHCHD10,
CITED2, CLCN5, CLDN1, CLIC5, CLPSL2, CMIP, COL5A2, CPED1, CSPG5, CYB5R2, CYP24A1, CYP26B1, DAW1, DBNDD2, DCAF4, DDIAS, DDIT4L, DEPDC7, DLC1, DMKN, DPF3, DPY19L2P1, DUSP1, DUSP14, DUSP5,
DUSP8, EGFLAM, EIF4E3, ELOVL7, ENPP4, EPB41L4B, FABP5, FAM149A, FAM27E3, FAT3, FCGR2C, FCMR, FGF1, FGF5, FLI1, FLT1, FOXA3, FRG2, FYN, GALC, GCH1, GDAP1, GNB3, GOLT1A, GPR63,
GPRC5B, GPSM3, GREB1L, GRHL1, GTPBP4, GYG1, H2BC1, HAS2, HEYL, HOXB7, HOXB9, HOXD1, IGDCC4, IGFBPL1, IL12A, IL1A, IL24, IL32, IL6, IL7R, IRAK3, IRX1, JDP2, KCNQ4, KHDRBS3,
KIF17, KISS1, KRT8P14, LCP1, LETM2, LIMA1, LYSET, MAP3K9, MARCHF4, MEI4, MGLL, MID2, MPP4, MT1A, MTCL3, MTSS1, MUC4, MYO7B, MYPN, MYRF, NCEH1, NEO1, NEU3, NFATC2, NOG,
NPL, NUAK2, OR7E22P, OSBP2, P2RX5, P3H3, PDE1C, PDF, PGM2L1, PIK3AP1, PITPNC1, PKP2, PLCB4, PLCXD2, PLEKHG7, PLXNA2, PNP, POLR3G, PPP1R15A, PRMT5, PRR13, PSG9, PSME3, PTPRR, PTX3,
QPCT, RAB29, RAD21L1, RASGRP3, RASSF2, RBM24, RBPMS, RELN, RFLNB, RGMB, RGS10, RIMKLB, RNF144B, RNF180, RP11-156P1.2, RP11-213G2.1, RP11-345J4.5, RP11-366M4.11, RPL22L1, RPS6KL1, RRS1, SAA1, SAA2, SAMHD1, SCG5,
SEC11C, SEMA3E, SEMA3G, SH2D1B, SH3PXD2B, SIRPA, SLC16A1, SLC20A2, SNAPC1, SOCS2, SP140, SPANXB1, SPHK1, SPMIP4, SRGAP1, SSR3, ST6GAL1, ST6GALNAC5, STXBP6, SUGCT, SYNGR1, TAGLN3, TAP2, TBC1D30, TERT,
TFCP2L1, TIGAR, TLDC2, TM4SF1, TMEM163, TMEM45B, TMEM51, TMEM86A, TNFAIP3, TNFRSF21, TP53I11, TRABD2A, TRIB1, TRIM61, TTC9, UBE2G2, ULK4P3, VCAN, VNN1, VOPP1, WIPI1, WNT5B, ZNF804A, ZNF816-ZNF321P, ZNF90P1

Down-regulated or lower (250):
RASSF9, NEURL1B, CDC42BPG, FBXW10B, CDON, IDH1, TRIB2, EPHX1, CMKLR2, ABCG2, PGD, AMIGO2, ATP11A, B3GNT7, FHOD3, PRDX1, MTFR1L, ABCC3, PCDH18, CYP1B1, EMC10, C4B_2, LPCAT2, CDKN2C, LDLRAD2,
ABCG1, MAP2, LIMCH1, PGCKA1, HNRNPA1P33, PARD6B, CDK3, SORCS2, AKR1C3, CRLF2, COL5A1, MROH8, PLEKHA2, PPFIA4, RBM47, NREP, MUC1, TCEA3, FZD7, ZNF175, KDM4A, AC073333.1, MOXD1, HADH, CERKL,
KIAA0319, PLPP4, DPP4, SMAD6, CHST3, PGM1, CDK15, SVBP, DDR1, ENDOD1, RPL41P2, CLDN2, RNF24, GDF5, MYO18A, SCMH1, PTCH1, ADAMTSL2, SEC31B, GASK1B, SH3TC2, FHIP1A, ACSS1, ROR1, CRACDL,
IRX3, SERPINA5, S100A10, TRIM16, RAB20, NRP2, PIGV, TBC1D9, PTPRM, ALDOC, ARHGEF37, NDST3, DNAH11, PLEKHS1, PDE1A, PRNP, GLB1L2, ALPP, ASAP3, BNIP3P1, CST6, PRSS35, ICAM5, GBE1, GRIK2,
CAPZB, GLI2, ERMAP, NMU, NOL4L, PIR, MT1F, DPYD, NBPF1, SYT12, RHOBTB3, IRX5, LPIN1, ADIRF, LUM, ZSCAN31, ABCB6, ZNF608, PDE7B, PDGFRB, ADAM12, ADD3, KITLG, MNMIP1, CYP4V2,
CALCR, OSMR, ADORA1, MAP2K6, HOXA13, NKX3-2, SLC9A7, CPOX, MYL1, ELOVL6, VCAM1, SSBP2, NPTXR, BMPR1AP2, FBXO4, NEBL, SCD, ABLIM1, ERV3-1, BHLHE40, AHNAK, MRC2, TXK, AL133244.1, P4HA1,
RP11-694I15.7, SUFU, EREG, HTRA3, ANGPT1, PER3, PATJ, LRRC15, CNGA1, AKR1B1, HTRA1, HFE, RBBP4, P2RX6, TIAM2, PLSCR4, NNT, LGALS12, NQO1, CMBL, VIPR1, CBLB, CZIB, KIRREL1, IGFBP7,
ARHGEF6, PSAPL1, ST6GALNAC2, AFAP1L2, CARF, UBE4B, ANXA8, FUCA1, PRMT2, EGLN3, GPX7, FOS, DENND2D, SYTL1, BSDC1, ANAPC16, ICAM4, AMOTL1, FBLN7, B4GALT1, RAB17, PFKFB4, SCN9A, CLCN6, FAM47E-STBD1,
FGFRL1, COL7A1, DYNC2I1, TRIM16L, CAMK1D, OLFML2A, ACACB, SLC1A4, SLC44A1, CX3CL1, PDE4B, CSRNP3, ANKMY2, AREG, RP11-756A22.7, INTS4P1, FOXO6, TACSTD2, MAOB, BNIP3, POFUT4, PRICKLE2, AFAP1, PTPRJ, FAT4,
AQP5, NMT2, SEMA5A, UCN2, SLC7A4, GTF2IRD2P1, FRAS1, ANXA8L1, C5, OBSCN-AS1, OSBPL9, NINJ2, CASK, ZNF488, GTF2IP1, KIAA1217, SEPTIN4, FGD4, ESYT3, ARHGAP20, SORL1, GCNT1, TTC39C, NANOS1, FAM13C
